# CPC014 HA1E 6H-BRD-U29336476-10.0

Organism: Homo sapiens
Source: Enrichr library LINCS L1000 Chem Pert
Set type: genes differentially expressed after treatment with a drug or compound
Resource: https://clue.io/

Up-regulated or higher (149):
AAMDC, ABI2, AGL, ALOX5AP, ANK2, ANXA11, AOX1, APOE, APRT, ARID1A, ATP2B2, ATP6V0A2, AURKA, B9D2, BTF3P11, C2CD2L, C2orf42, C2orf68, C5, CADM4, CALD1, CALU, CAMK2B, CAPN10, CBFA2T2,
CCDC91, CCND2, CDC14A, CDC16, CDC45, CEND1, CES1, CFH, CLCN4, CLEC4A, CLTA, COCH, COPS7B, CRAT, CTC1, CTDP1, DCAF11, DCPH1, DICER1, DIPK1A, DNAAF2, DNAH3, DNAJC6, DNMT1, EFCAB11,
EFR3B, EI24, EIF1AX, EIF2D, EPAS1, EPHA3, EPS15, ERAL1, ERG28, ESM1, ESR1, EVI5, FBXL12, FBXO24, FLJ42627, GABBR2, GPC1, GTF2H3, HAB1, HBB, HNRNPA3, HSPG2, HSPH1, HUNK, HUS1,
IDH2, IDH3G, IL22RA1, INE1, INHBE, IQCH, ITCH, JUN, KCND3, KIF15, KIF3B, KLHL20, KXD1, LAMP2, LDLRAP1, LHCGR, LMF2, LOC145678, MAP2K2, MEIS3P1, MTHFD2, MTMR7, NBR1, NCR3, NEU2,
NFIB, NOS2, NOTCH1, NOX4, NR0B2, NRXN2, NTRK2, ODR4, P4HA2, PATJ, PKLR, PLP1, PLSCR2, POU3F2, PPFIBP1, PPFIBP2, PPIA, PPP1R10, PRKCQ, PTGDR, PTMA, RASA1, REG1CP, RETREG2, RFC2,
RIMS2, RRN3, SEL1L3, SFRP1, SLC29A1, SLC30A10, SLC38A7, SMC1A, SYNRG, TBC1D1, TCF12, TGM2, TLCD3A, TM9SF3, TMEM97, TRAPPC11, UBE2C, VCAM1, VEGFA, WASHC3, WWC2, XK, ZNF862, ZNF91

Down-regulated or lower (102):
ABCC8, ADM, AIMP2, AKIRIN2-AS1, AKR1A1, AMACR, AMIGO2, AMMECR1, ARHGAP25, ARHGAP33, ARRB2, ASMT, ATP6V0E1, ATP6V1C1, ATP6V1D, ATXN7L1, BBIP1, BCR, BECN1, BHLHE40, BIN1, BIRC3, BRD4, C2, CACNB1,
CAPZB, CARMIL1, CCL5, CCNB1, CD6, CDK8, CEACAM5, CEBPB, CEP131, CHD7, CHMP1B, CLDN7, CLK4, CNPY2, COL6A1, CPSF7, CREB1, CRYZ, DGCR11, DHX29, DKK3, DMAC2L, DNAH9, DOK2, DPY19L2P2,
DRAM1, EHMT1, EIF2S2, EIF4E2, EIF4EBP1, FAM149B1, FAM153A, FAM50A, FANCI, FAT1, FAU, FGA, FTSJ1, FUBP1, GABRR2, GAPDH, GATA3, GGA1, GOLPH3, HBB, HFE, HOMER2, IL13RA1, JADE2, KCNK5,
KCNQ3, KNG1, LMO4, LOC100499177, LPGAT1, LYRM1, MST1R, MTCL1, NALF1, NPR2, NUS1P3, PHKG2, PLA2G15, PLK1, PPP2R5D, PSMD9, PTPN1, RECK, SH3BP5, SMNDC1, TCERG1, TIMM9, TOP2A, TRMT5, TSKU,
USP6NL, ZNF148
